Organism: Mus musculus (genes given as human orthologs)
Source: Harmonizome dataset RummaGEO Gene Perturbation Signatures
Set type: gene perturbation
Association: gene-gene perturbation associations by differential expression of genes across RNA-seq samples from NCBI GEO
Measurement: gene expression by RNA-seq

Increased expression (15):
- RAP2B (RAP2B, member of RAS oncogene family)
- PLK2 (polo like kinase 2)
- MSTN (myostatin)
- CCDC13 (coiled-coil domain containing 13)
- AQP4 (aquaporin 4)
- CPNE8 (copine 8)
- PLXDC2 (plexin domain containing 2)
- CTTNBP2 (cortactin binding protein 2)
- TEK (TEK receptor tyrosine kinase)
- RASGRF2 (Ras protein specific guanine nucleotide releasing factor 2)
- CPE (carboxypeptidase E)
- KIF21B (kinesin family member 21B)
- OLFML3 (olfactomedin like 3)
- VGLL4 (vestigial like family member 4)
- IRS1 (insulin receptor substrate 1)

Decreased expression (24):
ANK2, CACNG6, CASQ2, COL2A1, CSRP2, EPHA6, FAM81A, GABRA4, HDAC9, ICOS, IRF5, KCNK18, LMOD3, MYBPC1, NKG7, OBSCN, PERP, PTPRT, RXFP1, SCUBE1, SLC36A2, SLITRK6, TBC1D4, TPPP3

Gene set: GSE68147_0_v_1_mef2c_mouse
wild type 2 strain background cd 1 /variation heart outflow tracts barcode lane replicate number wt tract vs mutant 1 strain background cd /variation anterior heart field (ahf) conditional mef2c knockout outflow tracts barcode lane replicate number tract (RummaGEO, )
Study: GSE68147
Link: https://rummageo.com/term-search?q=GSE68147
